Palmatine (chloride)_PANC-1
Homo sapiens, Harmonizome dataset Tahoe Therapeutics Tahoe 100M Perturbation Atlas

Palmatine (chloride) perturbation in PANC-1 cell line (Tahoe Therapeutics)

Set type: drug perturbation
Association: gene-drug perturbation associations by differential expression of gene following drug perturbation
Measurement: gene expression by RNA-seq

Increased expression (100):
VCL, HNRNPA2B1, TBC1D8, SAMD4B, ACTN4, FNDC3B, PITPNC1, SMAD3, AKT2, JMJD1C, CD44, APLP2, ASPH, WWTR1, SEPTIN9, MT2A, PTK2, VMP1, CRIM1, PRKDC, CSNK1A1, MACF1, SUPT5H, HSP90AA1, NUP98,
SPRED2, SMYD3, PLEKHG2, ZFAND3, INTS6, MCL1, LUC7L3, DSCAM, HERC4, NFAT5, TRIO, EIF4G3, AP2B1, ARID1B, ERBIN, OGA, HSP90AB1, SATB2, PABPC1, EXT1, SFTPA2, IMMP2L, ZSWIM6, ZNF780B, ATXN1,
MAP3K20, CTNND1, PCBP2, EFNA5, SEMA3C, RAP1B, BRD2, SFPQ, DST, PHF14, B2M, ARIH1, NCEH1, ITGB5, CELF1, TPM1, EIF4G2, SHB, ANO6, RAB7A, RPS3, VPS13B, HUWE1, PNISR, ASAP1,
IGF2BP2, PTPN14, NF1, CCDC88A, CAPZB, RABGAP1L, SMC4, DNAJC5, CUL3, PPP6R3, FBXO11, RABGEF1, RASAL2, RPS2, DOCK5, EXOC6B, ZNF148, EXOC4, RTN4, TMEM41B, SLC38A2, TFPI, ASAP2, KLF7, SLC7A11

Decreased expression (100):
AKAP12, SERPINE1, AHNAK, VIM, FBL, ERRFI1, HSPA5, TMSB10, HSP90B1, RPS16, RPL35A, CAVIN1, RPL4, HSPG2, RPS24, EEPD1, SCD, CTSD, ERO1A, PTMA, GAPDH, PDIA3, ACTG1, KPNB1, PDGFB,
LOC112694756, TM4SF1, EIF1, PTTG1IP, GNAS, SOD2, H1-0, ACSL4, RSL1D1, HIPK2, TMSB4X, RPL34, RPS25, S100A6, DDIT4, TPD52, MXI1, ZMYND8, BNIP3, BIRC3, ICAM1, RPS6, FTL, NPM1, SEC63,
LDHA, ANGPTL4, NAV2, GOLGA4, ZNF546, ONECUT3, SLC35F3, JPT2, PLIN2, MATR3, WDR45B, SNX14, RPL6, TANC2, SLC25A36, BCOR, QKI, IRAK1, ARF1, ARMC9, TMEM165, LRRC49, ZC3H6, RPS5, COL18A1,
MORF4L2, BMAL2, BTG1, CDV3, TGIF1, RPL36A, APOLD1, MTCL1, SLC5A3, EEF2, HNRNPD, TPT1, IRF2BP2, GNPDA1, UAP1, TMEM123, LARS1, ZNF217, SLC33A1, UGCG, EEF1A1, FSCN1, TKT, PHF10, MYOF
